Organism: Homo sapiens
Source: DSigDB
Evidence: expression signature from Connectivity Map microarrays

Down in HL60 cells (2):
RCC1, TAF15

Up in HL60 cells (4):
CMAHP, RCAN1, CCL4, ZBTB10

Down in MCF7 cells (28):
- KRIT1 (KRIT1 ankyrin repeat containing)
- EIF3M (eukaryotic translation initiation factor 3 subunit M)
- RBM3 (RNA binding motif protein 3)
- MYO6 (myosin VI)
- MOB1A (MOB kinase activator 1A)
- SUB1 (SUB1 regulator of transcription)
- TMEM123 (transmembrane protein 123)
- DDX18 (DEAD-box helicase 18)
- ERBIN (erbb2 interacting protein)
- NDUFA5 (NADH:ubiquinone oxidoreductase subunit A5)
- HNRNPH2 (heterogeneous nuclear ribonucleoprotein H2)
- RAB11A (RAB11A, member RAS oncogene family)
- RAP2C (RAP2C, member of RAS oncogene family)
- DARS1 (aspartyl-tRNA synthetase 1)
- KTN1 (kinectin 1)
- MOB4 (MOB family member 4, phocein)
- CREBZF (CREB/ATF bZIP transcription factor)
- BICD2 (BICD cargo adaptor 2)
- ZNF217 (zinc finger protein 217)
- MBNL1 (muscleblind like splicing regulator 1)
- MRS2 (magnesium transporter MRS2)
- HSPE1-MOB4 (HSPE1-MOB4 readthrough)
- RPL36A-HNRNPH2 (RPL36A-HNRNPH2 readthrough)
- PPP1CB (protein phosphatase 1 catalytic subunit beta)
- DHX29 (DExH-box helicase 29)
- NIP7 (nucleolar pre-rRNA processing protein NIP7)
- YTHDF3 (YTH N6-methyladenosine RNA binding protein F3)
- CBX3 (chromobox 3)

Up in MCF7 cells (9):
- ATF3 (activating transcription factor 3)
- DUSP4 (dual specificity phosphatase 4)
- MAFF (MAF bZIP transcription factor F)
- GDF15 (growth differentiation factor 15)
- MSMO1 (methylsterol monooxygenase 1)
- FBXO11 (F-box protein 11)
- HMGCS1 (3-hydroxy-3-methylglutaryl-CoA synthase 1)
- EGR1 (early growth response 1)
- PHLDA1 (pleckstrin homology like domain family A member 1)

Up in PC3 cells (72):
- AMIGO2 (adhesion molecule with Ig like domain 2)
- ARHGEF2 (Rho/Rac guanine nucleotide exchange factor 2)
- ASNS (asparagine synthetase (glutamine-hydrolyzing))
- ATF3 (activating transcription factor 3)
- BIRC3 (baculoviral IAP repeat containing 3)
- C1orf116 (chromosome 1 open reading frame 116)
- CCNG2 (cyclin G2)
- CD55 (CD55 molecule (Cromer blood group))
- CDKN1A (cyclin dependent kinase inhibitor 1A)
- CEBPG (CCAAT enhancer binding protein gamma)
- CHAC1 (ChaC glutathione specific gamma-glutamylcyclotransferase 1)
- CRELD1 (CRELD disulfide isomerase 1)
- CTH (cystathionine gamma-lyase)
- CXCL2 (C-X-C motif chemokine ligand 2)
- CXCL8 (C-X-C motif chemokine ligand 8)
- DDIT3 (DNA damage inducible transcript 3)
- DDIT4 (DNA damage inducible transcript 4)
- DENND3 (DENN domain containing 3)
- DNAJB9 (DnaJ heat shock protein family (Hsp40) member B9)
- DNAJC3 (DnaJ heat shock protein family (Hsp40) member C3)
- DUSP5 (dual specificity phosphatase 5)
- ELF3 (E74 like ETS transcription factor 3)
- FGF2 (fibroblast growth factor 2)
- FICD (FIC domain protein adenylyltransferase)
- FST (follistatin)
- GDF15 (growth differentiation factor 15)
- GFPT1 (glutamine--fructose-6-phosphate transaminase 1)
- GPRC5A (G protein-coupled receptor class C group 5 member A)
- HBP1 (HMG-box transcription factor 1)
- HDAC9 (histone deacetylase 9)
- HERPUD1 (homocysteine inducible ER protein with ubiquitin like domain 1)
- HIRA (histone cell cycle regulator)
- HSPA5 (heat shock protein family A (Hsp70) member 5)
- HYOU1 (hypoxia up-regulated 1)
- ICAM1 (intercellular adhesion molecule 1)
- IL24 (interleukin 24)
- IL33R (interleukin 33 receptor)
- IL6 (interleukin 6)
- INHBA (inhibin subunit beta A)
- INSIG1 (insulin induced gene 1)
- KLHL24 (kelch like family member 24)
- LARP6 (La ribonucleoprotein 6, translational regulator)
- MANF (mesencephalic astrocyte derived neurotrophic factor)
- MBNL2 (muscleblind like splicing regulator 2)
- NIBAN1 (niban apoptosis regulator 1)
- NUPR1 (nuclear protein 1, transcriptional regulator)
- PCK2 (phosphoenolpyruvate carboxykinase 2, mitochondrial)
- PDIA4 (protein disulfide isomerase family A member 4)
- PJA2 (praja ring finger ubiquitin ligase 2)
- PPP1R15A (protein phosphatase 1 regulatory subunit 15A)
- PTGS2 (prostaglandin-endoperoxide synthase 2)
- PTX3 (pentraxin 3)
- SAMD4A (sterile alpha motif domain containing 4A)
- SDF2L1 (stromal cell derived factor 2 like 1)
- SEC24D (SEC24 homolog D, COPII component)
- SEL1L (SEL1L adaptor subunit of SYVN1 ubiquitin ligase)
- SLC1A4 (solute carrier family 1 member 4)
- SLC33A1 (solute carrier family 33 member 1)
- SLC3A2 (solute carrier family 3 member 2)
- SLC4A7 (solute carrier family 4 member 7)
- SLC7A11 (solute carrier family 7 member 11)
- SQSTM1 (sequestosome 1)
- STC2 (stanniocalcin 2)
- SYT1 (synaptotagmin 1)
- TGFB2 (transforming growth factor beta 2)
- TMEM156 (transmembrane protein 156)
- TMEM50B (transmembrane protein 50B)
- TNFAIP3 (TNF alpha induced protein 3)
- TNIP1 (TNFAIP3 interacting protein 1)
- TRIB3 (tribbles pseudokinase 3)
- WIPI1 (WD repeat domain, phosphoinositide interacting 1)
- ZNF165 (zinc finger protein 165)

Compound: chlorpromazine
